Gene set: BE-81-QL64_0.1uM
Species: Homo sapiens
Database: Harmonizome dataset NIBR DRUG-seq U2OS MoA Box Gene Expression Profiles
Description: Dose=0.1uM, Ponatinib, Inhibitors of Signal Transduction Pathways;Bcr-Abl Kinase Inhibitors targeting ABL1, ABL2, BCR (Novartis, 24826799)
Link: https://pubchem.ncbi.nlm.nih.gov/compound/24826799
Set type: drug perturbation
Association: gene-drug perturbation associations by differential expression of gene following drug perturbation
Measurement: gene expression by RNA-seq

Increased expression (12):
- FKBP1A (FKBP prolyl isomerase 1A)
- TAGLN (transgelin)
- RPS16 (ribosomal protein S16)
- SERP1 (stress associated endoplasmic reticulum protein 1)
- MYL2 (myosin light chain 2)
- VAPA (VAMP associated protein A)
- C12orf57 (chromosome 12 open reading frame 57)
- KRT18 (keratin 18)
- TENM4 (teneurin transmembrane protein 4)
- LSM7 (LSM7 homolog, U6 small nuclear RNA and mRNA degradation associated)
- TMEM120B (transmembrane protein 120B)
- BLVRB (biliverdin reductase B)

Decreased expression (3):
DHRS2 HERC2 TMEM184A
